BRD-K31887147_-666_A375_6.0_h_10.0_um
Homo sapiens, Harmonizome dataset LINCS L1000 CMAP Signatures of Differentially Expressed Genes for Small Molecules

Set type: small molecule perturbation
Association: gene-small molecule associations by differential expression of gene following small molecule perturbation
Measurement: gene expression by L1000 assay

Increased expression (16):
- 1060P11.3
- AQP1 (aquaporin 1 (Colton blood group))
- AUTS2 (activator of transcription and developmental regulator AUTS2)
- BLNK (B cell linker)
- C6orf62 (chromosome 6 open reading frame 62)
- CA2 (carbonic anhydrase 2)
- COBLL1 (cordon-bleu WH2 repeat protein like 1)
- COL1A2 (collagen type I alpha 2 chain)
- DUSP2 (dual specificity phosphatase 2)
- FHL1 (four and a half LIM domains 1)
- GPNMB (glycoprotein nmb)
- HMBOX1 (homeobox containing 1)
- NEBL (nebulette)
- SPARCL1 (SPARC like 1)
- SPRED2 (sprouty related EVH1 domain containing 2)
- THBS2 (thrombospondin 2)

Decreased expression (27):
ACOT9, ALDH1A3, ARPC1B, CD151, CXCL1, CXCL8, FADS1, FIS1, FLNB, FSTL1, HSD17B11, KRT7, NDUFB1, NUDCD3, PDGFC, PMEPA1, POLR2L, RABAC1, SEL1L3, SERPINB6, SERPINE2, SFRP1, SRGN, STK17A, TNFSF10,
TNPO1, TSPAN4
